Organism: Homo sapiens
Source: Enrichr library LINCS L1000 CRISPR KO Consensus Sigs
Set type: genes differentially expressed after knockdown, knockout, mutation or overexpression of the named gene
Resource: https://maayanlab.cloud/sigcom-lincs/#/Download

Up-regulated or higher (246):
ACSL4 ACTA2 ADD3 ADH1B ADIPOQ ADIRF AEBP1 AK4 ALDOA AMDHD2 ANXA1 ANXA4 AREG ARHGAP15 ASB13 ASPN ATP5F1C ATRAID BPHL BPI BTG3 CA14 CALB2 CALD1 CAMK2N1
CAMP CAPZA2 CASP1 CASP10 CCK CCL5 CCNG1 CCR2 CD2 CD36 CD48 CD52 CD8A CDCA4 CDH1 CDH3 CEACAM8 CFB CHAC1 CHCHD2 CLC CLEC2B CLIC5 COL10A1 COL11A1
COMP CREM CST7 CSTA CTSK CXADR CXCL11 CXCL12 CXCL14 CYB5R4 CYTIP DAXX DCK DCN DCTPP1 DDX3Y DEFA4 DHCR24 DHRS3 DHRS9 DNTT DSP DYNLT1 EAF2 EAPP
ECI2 ECM2 EIF1AY EPCAM EPYC ESD EVI2A F2R F2RL1 FABP4 FAM162A FAP FCN1 FPGS FRZB FST FYB1 GASK1B GJA1 GMFG GMPR GNAI1 GNG10 GNG11 GNLY
GPR65 GPX1 GREM1 GSTO1 GYPC GZMK HBD HPGDS HSBP1 HTRA1 IDI1 IFIT1 IFITM1 IFITM2 IFITM3 IL18RAP IL7R INHBA ISG20 ISYNA1 JCHAIN JPT1 KDM5D KLRB1 KRT5
LCN2 LGALS2 LIPA LOX LPAR6 LRRC15 LSM1 LST1 LTB LTF LXN LY96 LYL1 MAL MARCKSL1 MDFIC MDK ME2 MMD MME MMP11 MPO MRPS18A MUC2 MUC5AC
MYO1B NCF4 NDUFAB1 NDUFB5 NFU1 NID2 NKG7 NPTX2 NQO2 NVL OLFM4 OLR1 P4HA1 PARK7 PCK1 PDCD10 PDCD4 PI3 PIGP PLAC8 PLAU PLEKHO1 PLIN1 PLK1 PLXNC1
PPBP PPP2R3C PRDX4 PRG2 PSMA5 PSMA6 PSMA7 PSMB3 PTGES PTP4A1 PYCARD RARRES2 RBP4 RGS10 RHOBTB1 RIN3 RPA3 RPL35A RPP40 RPS27L RPS4Y1 RPS5 RSAD2 RSL24D1 RUVBL1
S100A7 S100A8 S100A9 S100P SAMSN1 SAR1B SAT1 SDC1 SERPINA3 SERPINF1 SIVA1 SKAP2 SKP1 SLAMF7 SLC25A15 SLC38A2 SLIT3 SNAI2 SNRPG SPINK1 SPINK4 SRC SRPX SST STAT4
STEAP1 STXBP2 SUGCT SUPV3L1 SURF1 TCEAL2 TFRC TGFBR2 THBS1 THBS2 TIMM10 TIMM8B TMEM14B TMEM38B TP53I3 TRAPPC2L TSPAN1 TSPAN6 TXNDC9 VAMP5 XCL1

Down-regulated or lower (244):
MEIS1 CNOT4 CDK13 MAGEA12 TIMP1 ZC3H11A DCLK1 PTCH1 RASA4 ENTPD4 APLP2 RBM6 NFASC TPBG SIDT2 NRCAM RRBP1 TXLNA MAGED1 MTMR3 TRIB3 DROSHA NCOR2 ATP8A1 MED13L
CSAD RAB40B CHST2 NCOA1 DMD EFNB2 JARID2 HELLS TENM1 SYNE1 ARHGEF7 BTBD3 TRAF5 ACADVL HOXC10 HMG20B NUCKS1 CD81 DNAJA3 SSBP2 FBXW12 USP7 TRRAP LMO3 TRIP6
ACSL1 DYNC1LI2 ALOX15B PNMA2 IGSF3 RELB TOB2 ARGLU1 PNISR DUSP5 ARB2A GCLC LUC7L3 DUSP4 LMO4 NTRK2 NBPF10 TLE4 SPRY4 PCP4 FLRT3 OGT ATP6V1D CSRP1 OPN3
GATAD2A DCAF8 SMARCA4 GSTA4 HECTD4 NFAT5 ABCA2 PLCB4 CAPRIN2 TNKS ITM2A EIF1AX PCM1 CHD9 NFATC3 SPRED2 TNC DST KCND3 PCSK1 KMT5B EXPH5 SPRY2 MCM3 IGF2BP3
MGLL SETD5 TSPAN5 GPM6A DNMT1 DMXL2 IRS2 DNM1 SFTPC RND3 FAM110B KAZN HNRNPA1 IGFBP5 SFTPB FRY AKAP8L MPPED2 GOLGA8A THOC2 NOTCH2NLA AMPD3 WEE1 SMC1A CEACAM5
MAN1C1 NBEA SOD2 SNX1 GANAB PLPP3 ABCA3 DMPK ABHD2 ZBTB38 MAGI2 TGM2 GABBR1 ARID4B TTC28 PHIP RERE PLCB3 BASP1 UBR4 ECHDC2 RBM34 SLTM DENND4C LONP2
REEP1 CPD PAFAH1B1 REV3L DLC1 GRIA2 JADE1 MSN RBPMS HP TKT LRIG1 DDX3X DPYD RAB8A NAV2 LPCAT1 SMARCC2 PBXIP1 CCDC47 AGAP1 SMAD1 PTPN2 PHACTR2 MAGEA3
KLF4 LOXL1 ABCG1 SECISBP2L SLC26A2 NOTCH2 TBL1X SFTPA2 GAREM1 MAP7 PILRB CALCOCO1 ZNF638 GALNT7 PLD3 PBX1 CALCA MACF1 CEACAM6 COL4A1 ABCA5 BCL3 ADGRL2 TMEM100 KANK2
MTCL1 SLC24A3 PIK3R4 CLU ZZEF1 TRIO FGFR1 MAGEA6 ADARB1 CHI3L2 STK26 NKTR CADM1 MAN2A1 SOBP RET FGF13 AUTS2 STX16 MAOB MGP CREB3L2 PTPRN2 KCNK3 PLCB1
PCDH9 CUX1 NES CEP350 PRUNE2 PBX3 CP ANKRD10 CHI3L1 DNMBP NAA15 RHOBTB3 HERC1 FANCL ADCY9 NPIPB3 CDK5RAP3 NOVA1 SRRM2

Gene set: KIR2DL3
